Gene set: CPC014 PC3 24H-BRD-K07877311-10.0
Species: Homo sapiens
Database: Enrichr library LINCS L1000 Chem Pert
Set type: genes differentially expressed after treatment with a drug or compound
Resource: https://clue.io/

Up-regulated or higher (180):
WASHC3, AP1G2, CCDC59, ARSD, CUL4B, RAB3GAP2, ENPP1, CRYGA, JPT2, PNP, RASL12, CACNG4, COPS7B, MFF, CACNA1D, EPOR, COPS8, MAP2K2, CXCL5, ABCA5, VCAM1, COL2A1, VAPB, CDK13, CREG1,
BAP1, RAD50, COL1A1, PPIG, TMEM97, BMP2, ZWINT, COCH, CASP5, CCL25, TAF7L, LEPR, TAF1A, EEF1E1, ZWILCH, CALCRL, DENND5B, NUDCD3, FSHB, SRCAP, RTN3, CALM3, BEST2, EDA, AMDHD2,
NCR3, CRYGC, ARHGAP11A, SHB, GGCX, TLCD3A, C1QA, FMO3, CCND2, DHRS12, ITIH4, BMP15, MYNN, GALNS, NBR1, IGHA1, GOLGA2, FAM174C, CRISP1, VWA7, CST8, APOE, CREM, CTDP1, PRCP,
POLR1C, GP9, HPRT1, TCAF1, CCT6A, ADCYAP1, PBX1, GOLGB1, DR1, ETV2, MAP3K4, TCP11L1, ACSBG2, ADD3, CCNF, ATP5PF, PRELP, DGCR8, C1orf116, MAMLD1, ELK1, CLPB, PRPSAP2, PPP6R1, PSIP1,
DYRK2, ERBIN, HNF4G, DUSP1, HFE, FOXC2, AOC4P, ABCG4, ECH1, KIF15, ACTL8, FRY, HIGD1B, MPIG6B, LAMA3, CDC14B, ANXA2, GADD45A, GRK6, IGHM, CPB2, ABR, GPR107, MEIS3P1, UTP14A,
ADAMTS7, UBQLN2, FST, GSTM1, DCTD, DDX42, ANKRA2, FAM131B, CFH, FBXL12, FXYD3, BCL7C, ARID1A, CD4, RHOV, ATOSB, REX1BD, SHTN1, C1QB, BEX4, CSNK1G1, HTATSF1, ERBB2, ZNF91, NFIB,
COPZ2, CALU, POU5F1P4, CA4, CHMP4A, ACKR4, CAPN10, GREM2, HOMER2, RASA1, PWP1, CTDSP1, DCUN1D4, NPHP4, UBE2C, DNAAF2, GINS3, CCNA1, C11orf71, SLC17A7, CXCR3, KLHL21, DST, ATXN2L, CHRD,
REG1CP, DSTN, ATG14, CEP68, CACNG5

Down-regulated or lower (176):
ADRA1A, MACF1, GPRASP3, RNMT, CABIN1, AFF1, COLGALT2, DCK, ADM, ERLIN1, CCDC81, TCIM, EPS8, CCDC15, ARID4B, DNAJC6, CAMK2B, COPB2, CEP43, CD55, RBM15B, ZNF493, CHD3, KNG1, DICER1,
DMAC2L, CYP1A1, AARSD1, PAK6, AMACR, BMP5, AQP1, BCKDHB, GPAA1, CRB1, CDHR1, ARMH3, RFX5, RBM48, C2CD2, B3GALT1, CCL5, CD63, DHRS7B, ASB4, ENTPD1, IFNA14, GATA3, ARHGAP25, MAGOHB,
CLTCL1, NUDT21, ALG6, CRYBB1, BCKDK, LAMB4, ACTR5, DSP, EPRS1, OR2W1, RUVBL1, CTSD, TP53BP2, CARMIL1, AURKA, ERAL1, HS3ST3A1, SH3BP5, ARL3, FAM216A, ATP6V1D, AANAT, IGHM, TMA16, MAPKAPK5-AS1,
CCT3, AP1M2, DCAF8, ANGEL2, TCAF1, MYO1F, OGT, MAP4K4, AKT3, TMEM243, CCND1, DCAF6, ABL2, CAPZA2, BAHCC1, EPHB1, HNRNPH3, CLEC4M, ARHGAP28, ADD3, BRD3OS, BLTP1, TP53, ATP2A3, ZNF148,
ADAM17, CYB561D2, BHLHE40, EHMT1, LBR, ADAMTS5, ACVR1, DIPK2B, ELK4, AMZ2, HLA-DMA, DFFB, GLOD4, ACTN4, HILPDA, ELP5, COBLL1, CDK9, AASDHPPT, COIL, TRMT5, CPSF7, BBIP1, GPR161, ATP9A,
CDC27, H2BC8, CALR, FRMPD4, GABRR2, IQSEC3, HADHA, FKBP1A, CEP135, EIF4G1, BICD2, DLEC1, GAPDH, PMP22, CCZ1, NPBWR2, NUP133, TRIM2, TMEM258, APOBEC3G, MAPKAPK2, OXSM, COPZ1, EZR, GNPDA1,
STAT5B, RETREG1, TANK, C1orf56, FZD1, IQGAP1, CLTC, BCL10, EPAS1, LINC01565, ATP6V1C1, ESR1, KIAA0509, ATRX, MTCL1, FUBP1, CD52, SGF29, DIAPH1, TARBP1, ESD, ATF1, TNFRSF21, PYCR3, SMNDC1,
C19orf53
